# Ixazomib citrate_SW 1271

Organism: Homo sapiens
Source: Harmonizome dataset Tahoe Therapeutics Tahoe 100M Perturbation Atlas
Set type: drug perturbation
Association: gene-drug perturbation associations by differential expression of gene following drug perturbation
Measurement: gene expression by RNA-seq

Ixazomib citrate perturbation in SW 1271 cell line (Tahoe Therapeutics)

Increased expression (100):
- HSPA8 (heat shock protein family A (Hsp70) member 8)
- DNAJB1 (DnaJ heat shock protein family (Hsp40) member B1)
- HSPH1 (heat shock protein family H (Hsp110) member 1)
- NPM1 (nucleophosmin 1)
- P4HA1 (prolyl 4-hydroxylase subunit alpha 1)
- BHLHE40 (basic helix-loop-helix family member e40)
- CANX (calnexin)
- UBC (ubiquitin C)
- SLC2A3 (solute carrier family 2 member 3)
- HSP90AB1 (heat shock protein 90 alpha family class B member 1)
- HNRNPA2B1 (heterogeneous nuclear ribonucleoprotein A2/B1)
- RBM39 (RNA binding motif protein 39)
- TAF1D (TATA-box binding protein associated factor, RNA polymerase I subunit D)
- TRPC4AP (transient receptor potential cation channel subfamily C member 4 associated protein)
- NKTR (natural killer cell triggering receptor)
- CLTC (clathrin heavy chain)
- RPS3 (ribosomal protein S3)
- CEP295 (centrosomal protein 295)
- TOP2B (DNA topoisomerase II beta)
- GOLGA4 (golgin A4)
- ECPAS (Ecm29 proteasome adaptor and scaffold)
- HSP90AA1 (heat shock protein 90 alpha family class A member 1)
- SPTBN1 (spectrin beta, non-erythrocytic 1)
- NUCKS1 (nuclear casein kinase and cyclin dependent kinase substrate 1)
- TPX2 (TPX2 microtubule nucleation factor)
- PPP6R3 (protein phosphatase 6 regulatory subunit 3)
- SERINC1 (serine incorporator 1)
- EIF4A2 (eukaryotic translation initiation factor 4A2)
- HNRNPDL (heterogeneous nuclear ribonucleoprotein D like)
- CEP250 (centrosomal protein 250)
- CASC3 (CASC3 exon junction complex subunit)
- RRBP1 (ribosome binding protein 1)
- ARRDC3 (arrestin domain containing 3)
- HSPA5 (heat shock protein family A (Hsp70) member 5)
- SF3B1 (splicing factor 3b subunit 1)
- OGA (O-GlcNAcase)
- TOP2A (DNA topoisomerase II alpha)
- ARHGAP5 (Rho GTPase activating protein 5)
- TTC3 (tetratricopeptide repeat domain 3)
- PTPN11 (protein tyrosine phosphatase non-receptor type 11)
- SRP54 (signal recognition particle 54)
- AP2B1 (adaptor related protein complex 2 subunit beta 1)
- SMC4 (structural maintenance of chromosomes 4)
- LDHA (lactate dehydrogenase A)
- HSPA1A (heat shock protein family A (Hsp70) member 1A)
- ANLN (anillin, actin binding protein)
- AFF4 (ALF transcription elongation factor 4)
- BZW1 (basic leucine zipper and W2 domains 1)
- SCAF11 (SR-related CTD associated factor 11)
- HILPDA (hypoxia inducible lipid droplet associated)
- HDLBP (high density lipoprotein binding protein)
- COPB1 (coat protein complex I subunit beta 1)
- DNMT1 (DNA methyltransferase 1)
- RANBP2 (RAN binding protein 2)
- ERRFI1 (ERBB receptor feedback inhibitor 1)
- ANXA1 (annexin A1)
- TMEM263 (transmembrane protein 263)
- CNBP (CCHC-type zinc finger nucleic acid binding protein)
- MAP1B (microtubule associated protein 1B)
- ECT2 (epithelial cell transforming 2)
- RAB6A (RAB6A, member RAS oncogene family)
- MYH9 (myosin heavy chain 9)
- EMSY (EMSY transcriptional repressor, BRCA2 interacting)
- STARD4 (StAR related lipid transfer domain containing 4)
- PPME1 (protein phosphatase methylesterase 1)
- PHF20 (PHD finger protein 20)
- RPLP0 (ribosomal protein lateral stalk subunit P0)
- TNPO3 (transportin 3)
- ANP32A (acidic nuclear phosphoprotein 32 family member A)
- RPL14 (ribosomal protein L14)
- BRD2 (bromodomain containing 2)
- ELF2 (E74 like ETS transcription factor 2)
- RANBP9 (RAN binding protein 9)
- UBR5 (ubiquitin protein ligase E3 component n-recognin 5)
- PRPF40A (pre-mRNA processing factor 40A)
- STRN (striatin)
- BTBD1 (BTB domain containing 1)
- SMG1 (SMG1 nonsense mediated mRNA decay associated PI3K related kinase)
- BAG3 (BAG cochaperone 3)
- DST (dystonin)
- PUM2 (pumilio RNA binding family member 2)
- NUP58 (nucleoporin 58)
- FAM114A1 (family with sequence similarity 114 member A1)
- SSH2 (slingshot protein phosphatase 2)
- ADAM17 (ADAM metallopeptidase domain 17)
- SYNGAP1 (synaptic Ras GTPase activating protein 1)
- UQCC1 (ubiquinol-cytochrome c reductase complex assembly factor 1)
- UBAC2 (UBA domain containing 2)
- HMGB2 (high mobility group box 2)
- PRC1 (protein regulator of cytokinesis 1)
- RPL26 (ribosomal protein L26)
- ARFGEF2 (ARF guanine nucleotide exchange factor 2)
- PICALM (phosphatidylinositol binding clathrin assembly protein)
- CENPF (centromere protein F)
- TRIM23 (tripartite motif containing 23)
- NDFIP1 (Nedd4 family interacting protein 1)
- AHNAK (AHNAK nucleoprotein)
- MEMO1 (mediator of cell motility 1)
- RARS1 (arginyl-tRNA synthetase 1)
- ZBTB43 (zinc finger and BTB domain containing 43)

Decreased expression (100):
GAPDH, FNDC3B, TMSB10, IMMP2L, ZC3HAV1, PHLDB2, THSD4, HMGA2, OSMR, NCEH1, RAB7A, VCL, PKM, FTH1, ATP2B1, AGAP1, FBXL7, SMURF2, EGR1, BPTF, RPLP1, NALCN, GNAS, ZSWIM6, TPT1,
WNK1, SEMA3C, DNER, EIF4G3, USP34, HDAC9, BRIP1, PABPC1, IFIT2, TRIO, FLNB, MBD5, NLK, INTS6, NFE2L2, NAV2, ETV6, ATG7, MCL1, ZBTB20, DPYD, ANXA2, NEDD4L, RALY, PRH1,
BSG, ZNF292, AOPEP, ATG10, RABGEF1, RPL31, MMP24OS, PCNX4, RIGI, ARMH4, DDX46, PAFAH1B1, CERT1, SLC38A2, OXSR1, ARHGEF28, SDCCAG8, TANC2, POTEF, HJURP, CUX1, FOXP1, RNF213, ABL1, SAMD4A,
RPS17, IGF2BP3, GOSR2, COLEC11, NFKBIA, NUFIP2, ASH1L, FMNL2, ARIH1, SOD2, SERPINE1, ATF6, RFC3, SCAPER, EPB41L2, PTP4A2, IL6ST, FTL, ZNF609, RICTOR, PRR16, MSANTD3, RERE, BRAF, AKAP9
